Gene set: CPC006 A375 6H-vorinostat-11.1
Species: Homo sapiens
Database: Enrichr library LINCS L1000 Chem Pert
Set type: genes differentially expressed after treatment with a drug or compound
Resource: https://clue.io/

Up-regulated or higher (149):
ABR ABRAXAS2 ACLY ACOX1 ADCK2 AHCYL2 AK2 AKR1C2 AKR1C3 ALAS1 ALDH7A1 ALDOB ANAPC5 ANGEL2 ANKRA2 AOC3 APAF1 APOE ARHGAP28 ATP6V1D ATXN2L AURKB BAP1 BATF BNIP3
C11orf71 C9ORF38 C9orf40 CA12 CACNA1D CALM3 CAPN9 CAPZB CASQ2 CCDC144A CCDC59 CCDC86 CCKBR CCNA1 CCNA2 CCND1 CCP110 CD1B CDC20 CDKN2A CDS2 CHMP4A CHRDL1 CNNM3 CNOT3
COL18A1 COPS7B COPS8 COPZ2 CORO1A CREG1 CRH CRISP1 CTNNA1 CYP11A1 CYP27A1 DCTD DDX42 DDX52 DHRS12 DMTN DNASE1L3 DNMT3L DR1 DSG2 DST DYRK1A EDNRA ELK1 EMG1
EPRS1 EPS8L1 ESRRA ETV2 FBXL12 FBXO24 FBXO42 FN1 FOXC2 FUT1 FZD1 G3BP1 GADD45A GALR3 GHR GNAI3 GNAQ GNB5 GP6 GPD2 GTF2H3 GULP1 H2AX HEG1 HFE
HLA-F HMOX2 HSP90AA1 HSPH1 IDS IFI44L IGHM IL17RC IL25 ITPK1 KAZN KIF18B LAMA3 LAP3 LHX1 MAP3K4 MCOLN1 MELK MPIG6B MTERF3 MTF2 NAXD NPY NUDCD3 ORC1
PAGR1 PGM1 PLS1 PMAIP1 PMPCA PRCP PSEN1 RARB RETREG2 RSU1 SDHAF3 ST3GAL6 STAT3 STIMATE TADA3 TAF7L TAF9B TEDC2 TRIM2 USP22 VWA7 ZNF586 ZNF593 ZNF862

Down-regulated or lower (86):
AASDHPPT, ACTR2, ACVR1, ADSL, AGER, AKT3, AP3D1, ARHGAP25, ARHGAP28, ARID5B, ASGR1, B3GALT1, BAHCC1, BBIP1, BCL10, BHLHE40, BMP4, BPHL, BRAP, BTG3, CAMSAP2, CAPZA2, CASKIN2, CASP3, CASP6,
CD207, CDHR1, CDK10, CDK5RAP3, CEP76, CGGBP1, CISD1, CROCC, CROCCP2, CSPG5, CTNND1, CYP2A7P1, DDX3X, DMAC2L, DNAH17, DPYSL3, DYRK1B, ECEL1, EIF4A1, ELP5, EPHA4, ERAP1, EXOSC4, EYA2, FAM149B1,
FAM184A, FDFT1, FHL2, FMO4, GAA, GABRR2, GAS2, GDI2, H3C8, HFE, HIP1R, HLA-DMA, HRC, IL4R, JPT2, LINC01565, METRN, MYO1F, NUS1P3, NUSAP1, PCM1, PTPN1, PTPRJ, RFX5, RPAP1,
RPN1, RUVBL1, SH3BP5, TMCO1, TMEM258, TNPO2, TRIO, URI1, VCAN, VPS72, ZNF395
